Organism: Homo sapiens
Source: Harmonizome dataset CMAP Signatures of Differentially Expressed Genes for Small Molecules
Set type: small molecule perturbation
Association: gene-small molecule associations by differential expression of gene following small molecule perturbation
Measurement: gene expression by microarray

Increased expression (98):
CEMIP C1orf105 SH3BGR HSPA6 DIO2 ANKRA2 MED6 RNF6 CSRP2 MAFF HSPA1L DRC9 NDST2 TXNIP DNAJB1 SHARPIN PSPH NF2 DIAPH2 MAPK14 DNAJB4 LONP2 LDB1 DUSP1 VPS53
RBFOX2 ARMCX1 CHAC1 DDIT3 GEM FUT1 POLL NDRG2 ADM RAD51 EGR1 FAS AMFR KLHL24 ZFX SMAD3 MAP1B APOLD1 SNAI2 SYDE1 MAP3K1 LPCAT3 SNAP23 FBXO38 SLC25A21
ATF3 CEP43 SYNRG SLC7A11 ZNF580 DOCK5 VAMP2 BHLHE40 SAT1 SYNGR1 CDKAL1 CCNG2 ASTN2 KPNA5 PRSS16 LMAN1 SERBP1 NBR1 RALGAPB CACYBP NAB2 DDIT4 MDM2 ZNF16 CCPG1
ENO2 BTN2A2 JUN GABPA MCL1 RAB32 TAGLN RAB5A ARNT SLC12A5 ZCCHC24 SLC35D1 FER ZNF141 GPR87 F2RL1 FOS PIP5K1A NFKB2 INHBE PLD2 SNAPC3 FBXL2

Decreased expression (97):
- ABCC5 (ATP binding cassette subfamily C member 5)
- ABHD4 (abhydrolase domain containing 4, N-acyl phospholipase B)
- ABLIM3 (actin binding LIM protein family member 3)
- ACOX3 (acyl-CoA oxidase 3, pristanoyl)
- ARHGEF10L (Rho guanine nucleotide exchange factor 10 like)
- BAK1 (BCL2 antagonist/killer 1)
- BCL9 (BCL9 transcription coactivator)
- CCNT1 (cyclin T1)
- CCP110 (centriolar coiled-coil protein 110)
- CDKN2C (cyclin dependent kinase inhibitor 2C)
- CLCN5 (Cl-/H+ antiporter 5)
- CLUHP3 (CLUH pseudogene 3)
- CNNM4 (cyclin and CBS domain divalent metal cation transport mediator 4)
- COBL (cordon-bleu WH2 repeat protein)
- CPTP (ceramide-1-phosphate transfer protein)
- CRYBB2P1 (crystallin beta B2 pseudogene 1)
- CUEDC1 (CUE domain containing 1)
- DECR2 (2,4-dienoyl-CoA reductase 2)
- DIP2A (DIP2 acetate--CoA ligase A)
- DRC8 (dynein regulatory complex subunit 8)
- EFNA3 (ephrin A3)
- EGLN3 (egl-9 family hypoxia inducible factor 3)
- EGR3 (early growth response 3)
- ELF3 (E74 like ETS transcription factor 3)
- FAAH (fatty acid amide hydrolase)
- FAM30A (family with sequence similarity 30 member A)
- FASTKD5 (FASTK mitochondrial RNA regulator 5)
- FBXO5 (F-box protein 5)
- FGGY (FGGY carbohydrate kinase domain containing)
- FOXC1 (forkhead box C1)
- GMIP (GEM interacting protein)
- GNB1L (G protein subunit beta 1 like)
- H3C8 (H3 clustered histone 8)
- HDAC4 (histone deacetylase 4)
- IGFBP4 (insulin like growth factor binding protein 4)
- IPO13 (importin 13)
- IRF6 (interferon regulatory factor 6)
- KCTD15 (potassium channel tetramerization domain containing 15)
- LAMB2 (laminin subunit beta 2)
- LIG3 (DNA ligase 3)
- LYPLA2P1 (LYPLA2 pseudogene 1)
- MEIS1 (Meis homeobox 1)
- MT1H (metallothionein 1H)
- NECAB3 (N-terminal EF-hand calcium binding protein 3)
- NPLOC4 (NPL4 homolog, ubiquitin recognition factor)
- NRGN (neurogranin)
- NT5E (5'-nucleotidase ecto)
- OLFML3 (olfactomedin like 3)
- P2RY2 (purinergic receptor P2Y2)
- PARD6A (par-6 family cell polarity regulator alpha)
- PEX11A (peroxisomal biogenesis factor 11 alpha)
- PEX26 (peroxisomal biogenesis factor 26)
- PMP22 (peripheral myelin protein 22)
- POP1 (POP1 ribonuclease P/MRP subunit)
- PRKCD (protein kinase C delta)
- PSKH1 (protein serine kinase H1)
- RBL1 (RB transcriptional corepressor like 1)
- RCBTB1 (RCC1 and BTB domain containing protein 1)
- RGS19 (regulator of G protein signaling 19)
- RHOF (ras homolog family member F, filopodia associated)
- RNF121 (ring finger protein 121)
- RPH3AL (rabphilin 3A like (without C2 domains))
- RRAGB (Ras related GTP binding B)
- SCAMP5 (secretory carrier membrane protein 5)
- SH2B3 (SH2B adaptor protein 3)
- SLC16A2 (solute carrier family 16 member 2)
- SLC22A5 (solute carrier family 22 member 5)
- SLC25A22 (solute carrier family 25 member 22)
- SLC26A6 (solute carrier family 26 member 6)
- SLC38A6 (solute carrier family 38 member 6)
- SLC39A7 (solute carrier family 39 member 7)
- SNUPN (snurportin 1)
- SOX9 (SRY-box transcription factor 9)
- STARD13 (StAR related lipid transfer domain containing 13)
- THOP1 (thimet oligopeptidase 1)
- TIMM50 (translocase of inner mitochondrial membrane 50)
- TMEM254 (transmembrane protein 254)
- TMEM51 (transmembrane protein 51)
- TRAPPC11 (trafficking protein particle complex subunit 11)
- TRIM5 (tripartite motif containing 5)
- TRIM66 (tripartite motif containing 66)
- TRIP10 (thyroid hormone receptor interactor 10)
- TRMT61A (tRNA methyltransferase 61A)
- TRPM4 (transient receptor potential cation channel subfamily M member 4)
- TSKU (tsukushi, small leucine rich proteoglycan)
- TUBA3D (tubulin alpha 3d)
- TWF2 (twinfilin actin binding protein 2)
- USP18 (ubiquitin specific peptidase 18)
- UTP20 (UTP20 small subunit processome component)
- XRCC2 (X-ray repair cross complementing 2)
- YARS2 (tyrosyl-tRNA synthetase 2)
- ZC3H3 (zinc finger CCCH-type containing 3)
- ZKSCAN3 (zinc finger with KRAB and SCAN domains 3)
- ZNF573 (zinc finger protein 573)
- ZNF586 (zinc finger protein 586)
- ZNF74 (zinc finger protein 74)
- ZNF787 (zinc finger protein 787)

Gene list: oxaprozin-971
